# CRCGN015_HEPG2_48H:O11

Organism: Homo sapiens
Source: Harmonizome dataset Carcinogenome Chemical Perturbation Carcinogenicity Signatures
Set type: small molecule perturbation
Association: gene-small molecule perturbation associations by differential expression of gene following small molecule perturbation
Measurement: gene expression by L1000 assay

amsacrine 32.38 um perturbation at 48 h in HEPG2 (Carcinogenome)

Increased expression (1000):
RBM15B, INSL5, PIK3CA, KCNA1, MYO16, CNGA1, AIPL1, RTL8A, CELA2B, PRKCE, PRSS16, ICAM5, ZNF415, FRMPD4, APOL5, NXPH4, GPRC5D, A4GNT, OR10H3, LDHB, CLDN7, TAAR5, BTBD8, GFRA4, SRI,
ELAVL4, MUC1, GCNT4, ARHGAP22, LOXL1, HTR6, BEST2, GPR162, AANAT, KRT83, PTPRN, FAM90A1, KIAA0319, DGKB, CLDN8, PNLIPRP1, CRYBB1, LARP6, ATOH1, TFDP2, CYSLTR2, SLC17A7, SLC2A4, NALF1, SEMA7A,
IL15RA, NYX, PFKM, REM1, KISS1, CDC50B, AP3M2, TRHDE, MEAK7, CRYBA2, ASIC2, APOBR, MMP23B, ST7L, ZBTB3, GHRH, IL25, HDHD5, TP73, IFNW1, ACVRL1, SLC24A4, SLC8A2, NMBR, INPP4B,
ARMCX4, PEX5L, CCDC169-SOHLH2, CHD6, DSE, MMP2, GCG, ZFPM2, NPY4R2, CACNG3, CACNG2, ADCYAP1, KCNC4, GPR63, ZNF250, B3GALT5, ZNF35, EID1, CHRM2, CLDN14, VENTX, IAPP, CHST4, GHSR, KRTAP2-3,
CACNA1C, GJA5, PRDM12, TMPRSS6, FFAR3, WNT7A, CRYBA4, ZNG1A, SCN3B, PGBD5, CDH8, TRPC4, VPS50, OR10J1, CABP1, PDE6B, RIMS1, PGM5, JHY, CHRM5, GLI2, STXBP5L, CAPN1, ADGRF1, PRKCG,
TAS2R1, PRRG2, TMEM8B, DNAH17, TMEM158, TPSD1, INS, TRPC6, RASL10A, CA7, SCN2A, TLR3, SLC9A3, HCN4, MS4A12, PNMA3, ITGA8, HHLA1, CINP, TEF, BFSP2, HOXD11, NXPH3, CAPN11, TAS2R4,
RTP4, TAS2R13, GPR15, LGALS13, PRSS23, OR1A2, PTGS2, MOCS1, SNCB, DRD1, ARL4C, KIF26B, CLBA1, GPR132, NHERF2, CARD14, ARHGEF9, GPRIN1, MAPK11, BMP10, ZNF221, PLCH2, KLK15, ETV7, HROB,
ADAM30, ARMCX5-GPRASP2, DRD5, SSTR4, KHDC1L, KCNJ5, DNAI4, IL1RAPL2, ANO2, MOGAT3, FXYD5, AMHR2, MAMLD1, SACK1E, MS4A2, IL22, ARPIN-AP3S2, OPRD1, EFNA2, FGF23, ALX3, AK5, EFNB3, CAB39L, HPCAL4,
SSX1, CDH9, GRIN2A, DNAJC17, SIGLEC6, AQP8, CIAO3, SPINT1, SPON1, RHBDL1, OR2H1, LIN37, FGF5, CAMK1G, STYK1, CHRNA6, RAC2, ATP11B, CNKSR2, NIPSNAP3B, EMX1, GFM1, THEMIS2, TBX5, ACR,
ATRNL1, ENTREP2, ADCYAP1R1, LRRN2, GRPR, PHF13, PRMT8, SYN3, NEUROG3, IQSEC2, PCLO, STEEP1, FEZF2, PRDM9, HESX1, IL1B, GRM5, PDYN, TCP10L, PIBF1, KRT32, OR7A10, THRB, S100A5, NPVF,
CCRL2, OR1E1, DLGAP2, RBPJL, SLC15A3, ZNF154, GPR173, AJAP1, GNG12, CLEC5A, KCNJ4, CALCR, KRT24, RAB40A, WNT6, IMPG1, ATP8B3, GUCY1B1, INSRR, TDRKH, CAV1, ONECUT1, ADGRB1, OR12D3, TRIM13,
ZNF585B, SARM1, ZNF350, OR2B2, PPIL6, MAGEC3, MYO15A, MOB3B, H2BC17, KCNQ3, MUC4, KLK1, KCNJ6, TEX15, ANKRD34C, E4F1, APOBEC3G, ADRA2B, MYH4, CYP2A13, TUSC3, MYO3A, CCDC71, P4HTM, GJA3,
EHD2, DOC2B, GUCA2B, H2AP, PARM1, PDE6A, TAS2R3, JMJD4, CETN1, TESK1, KCNQ4, OPN1MW3, LINC02210-CRHR1, VTCN1, KCNS3, HCRTR1, OR3A3, B3GNT4, SPMAP2, ZNF701, RLN2, OTOR, SIGLEC8, FSCN2, GJA8,
GRIN2B, TSPAN12, NCR1, PREX2, BRSK2, GNA15, KCNE1, NTN1, IRF6, HTR1E, SIRT4, PHEX, OR5I1, ZNF175, LMX1B, GRM7, MED22, ASIC4, MILR1, GIPR, ACTL6B, PRSS50, SAMD14, ZNF506, NXPE4,
CAV2, ZNHIT2, GABRD, LFNG, PRKG1, ETV3, ETV2, HSFX2, TAS2R16, CRYGB, ARL4D, SLC25A12, FSHR, SATB1, RPL39L, SSBP2, TTC22, TRIM68, CALY, XCR1, MPP2, GHRHR, UGT2A1, SCRN3, POU6F2,
RAB33A, PYHIN1, CRYGA, BSN, PARP11, HDAC9, KLK5, OR11A1, AKAP5, GUCY2F, DNAJB5, HOXD13, FZD7, TBX4, SCN4A, CCT8L2, HTR1B, STIMATE, FOXG1, MGAM2, TYW2, RPS6KA6, SYN2, KIR3DL1, WNT5B,
MLNR, HRK, GABRA3, PTPN6, HIC1, LBX1, DOC2A, OR2J3, ANKS1B, PDE1B, SLC7A4, PAX4, FAT2, GPR21, GPR176, DUSP28, IQSEC3, PALM, PITPNM3, SEC14L4, ADAM29, ZNF671, MPIG6B, AMPD1, NR5A2,
CACNB3, SPIN2A, PDCD1LG2, GPR75, BRS3, LRFN3, PSORS1C1, DIPK2B, DUSP4, LIN7B, SPOCK3, PLEKHG5, SLC30A4, KCNA10, DUSP21, ARHGEF4, OR1D2, KIAA1614, POU3F3, MLLT1, ACSM1, H2BC3, LOC102725023, NPHP1, GPR25,
SEPTIN5, CASS4, UNC13A, LDOC1, TBCEL, EPHB1, CLPS, PLA2G2F, GJA9, RIMBP2, CEP15, EMILIN2, HDGFL3, UCP1, ADAM21, MC3R, DNAJC28, OXT, BACE2, CHN1, TSKS, TAS2R7, GABRQ, TREM2, PPP1R13B,
TNIP3, IFNAR1, RAPGEF3, HOXB8, G6PC2, PRSS22, TULP2, PRKAG2, IFT27, FABP6, CRELD2, CD200R1, COLEC10, UBE2L6, POM121L2, MAGIX, SSTR2, TFAP2A, BMP5, SIGLEC9, PLP2, OCM2, NFATC4, CAMK4, PDE9A,
ZNF34, CEACAM7, OVOL3, PEX7, PAQR5, MC5R, FAABTP, KIAA1549L, CEP41, NECAB2, NTRK1, H2BC12, HERC6, SLC22A14, ATP2B3, S1PR2, GRIK4, ASCL3, STAT4, COL5A2, FUT1, DLGAP1, POU3F4, CAPN9, RASA4B,
PRRG3, RRAS, EPHB6, PAOX, ADRA1B, PGLYRP4, CD300C, SLITRK2, GNG13, TPH1, DHRS9, IFNA5, SPATA17, SPRYD7, PCDHGA11, SST, NRGN, B3GALT2, TSC22D3, KCNB1, PCDHB8, TRHR, ADCY10, BAIAP3, TNFRSF11A,
MTNR1A, CDH20, RGS10, SULF1, TSPAN2, FGF3, RARG, CHRNB4, CHRM4, HTR1A, SYP, GUCA1ANB-GUCA1A, AGTR2, PEA15, MUC3B, PTGDR2, PRKAR2B, CDCP1, RAB6B, CD9, H2BC21, CABP2, ZIM3, RNF17, GJB5,
ARHGAP8, BMP15, PCDHGB5, RSPH14, HTR3B, FGF22, H4C7, GABRG2, FAM246A, MAP3K13, RPE65, DOT1L, JPH3, FMNL3, PTGIR, HSPB3, GATA1, TULP1, KIF24, BCO1, PNMA8A, ST8SIA3, ZNF804A, SPINT2, ZNF132,
TBX6, VPS35L, RAB36, VIPR1, NPBWR2, VGLL1, ZNF93, FBXL7, CALB2, CELA3A, S1PR5, GABRA4, KRT12, MASP1, CELA2A, TRPM2, NRDE2, TRPV5, BARX1, ASXL3, THSD4, PDHA2, TMEM223, KIF25, KCNH1,
KCNQ2, AKAP6, PPP1R14D, GPR19, TNFAIP8L2-SCNM1, OR3A2, DPF1, WRNIP1, ADGRB2, GNAT1, ZKSCAN4, AMBN, EPHA5, TRPM6, SUSD4, DRD2, PMFBP1, GH2, TLR1, CAMKV, RXFP3, GPR27, HAPLN2, DRP2, LINC02854,
SAMSN1, CSDC2, NKX2-5, PCDHB6, AGAP2, CYP26A1, MSR1, PRLH, PRH1-TAS2R14, SHB, CACNA1E, PRDM8, SSTR3, PHF24, CALHM2, PAX1, PTGS1, SCN3A, CIBAR1, AVPR2, KIR2DS4, H2BC6, MPPED1, CDH22, WNT2,
TLX3, TACR3, FGD2, KIAA0513, NEURL1, ZP2, EFNA3, PCDHA3, PAX7, NEUROD6, SARS1, PDE5A, SLC34A2, CCL7, TMEM143, CHRNA4, FOXD3, NOVA2, ZPBP, EDN1, GRIK3, MAGEL2, PRKN, FOXB1, FAM135A,
COL19A1, A4GALT, TAGLN3, XDH, DIRAS2, PCDHGA1, PCDH11X, MC2R, CCDC87, LGI2, CCDC177, GNRHR, USP29, SNX7, CAMK1D, B3GALT1, OMP, MCTP1, PCDHGA10, SH2D3C, ZNF215, PTK2B, IGFBP3, LDAF1, CDK5,
KIR2DS2, CD80, CASP5, ZNF257, TMEM35A, TUBA8, PSG5, SERPINI2, SCN8A, NCS1, CCDC25, SYT13, DNAL4, ZFP2, BEAN1, SPINT4, CELA3B, PLSCR2, DCC, MYH15, PDE4A, MAPK12, ARHGEF38, TGFB3, SPAM1,
RAB3A, NHERF4, CD86, UGT1A8, CAMK2A, FAM131B, ARHGAP15, KLHL1, BRDT, RAB43, HPGDS, SLC1A7, ZNF467, SLC34A1, SYT5, MSRA, TUBA3C, LOC100652777, OR1A1, TTC23, LOC128966586, OR1G1, CD22, EPHA7, NTN3,
HOXB2, NAMPT, ZNF214, DRC11, PSG2, ZNF835, IFNA1, TACR2, CTRC, CTRB2, PBOV1, ADAP2, PROP1, SHANK1, ELMO3, FN3K, SLC5A2, TDRD12, PDE12, OR2F1, MSI1, SLC17A4, GPR161, SPATA6L, SMARCD3,
JCAD, FOXH1, ST3GAL5, OR1D4, IGSF6, GRHL2, FRMD1, CLCA4, CLEC10A, PCDHA6, RIPK4, ADRA1A, NPFFR1, TRNAU1AP, MSTN, PPIAL4H, CRYBG2, MAPK4, MORC1, PURG, DGKQ, IDO1, CFAP43, RNF125, SCRT1,
CPLX3, ARC, KIAA0408, ZNF507, CTBP2, CXXC4, TNFSF18, OR10H2, FSD1, PRR15L, SPEG, WNT7B, NOX4, GABRA1, TMEM39B, DYNC2I1, ZNF225, PGAP4, MYBL1, NR5A1, B3GALT4, TANC2, AMOT, MAPRE3, NGF,
HFE, TSHB, TDO2, KCNB2, PRAMEF13, PLAAT2, TRPC3, SLC28A3, PRND, FZD2, ARHGDIG, LPA, STARD8, NTSR1, MMP27, ADCY2, RFPL3, CHAC1, SNAPC4, TSSK1B, MCHR1, NOL4, GUCA2A, ACTL8, OR2F2,
CRMP1, SCN10A, HMHB1, TIMP2, BUB1B, FLNC, CHRNG, GPR68, SYN1, PDZD7, CCR8, IFT54, TIMM22, TRPC5, NIPAL3, CORT, HAO1, TRIM11, BEGAIN, MAPK10, SLFN12, GALNT8, CRHR2, NNAT, CRB1,
TEX13A, CACNA1F, ADRB1, OR2W1, IGFBP5, GAD2, AKT3, BBS9, SYNPO2, POLR1E, ZSCAN9, P2RX2, ACTN3, KRTAP5-3, GAGE1, FOXL1, ASB4, SH3TC2, TRPV6, HOXC5, MSH4, RYR2, CCDC121, RASAL1, HRH2,
TREH, GRAMD1C, SOX18, SEMA6B, TNFSF11, OR3A1, DOP1B, AVPR1A, ADAMTS8, OPN1SW, ZNF354A, CDKL1, TNFRSF17, PAPOLB, SHOX, DYRK1B, E2F2, FRRS1L, GBX2, KCNJ9, KCNK13, ODAD2, DIPK1A, GNAT2, PARD6A,
IL12A, SCN5A, TNNT1, JPH2, TNN, PIK3R5, EML2, ALS2CL, MIMS2, OTUD7B, SPANXB1, FCER1A, CABP5, ZNF500, FGF16, P2RY4, PAX8, TEX12, EMC10, PYY, GFOD2, SOX21, DYRK3, PCDHA10, IER5,
STARD5, ELOA2, H2BC11, HTR2A, TENT4A, CCL1, RFX1, SORCS3, CSRNP3, MLLT11, TREML2, RFPL1, GPR50, HTR1D, KCNN1, GTPBP10, ARL15, DOCK3, CCKAR, ZNF343, GPRIN2, USH2A, PLEKHH3, SNCG, TM6SF1

Decreased expression (1000):
RPS4Y1, ANXA5, ALDH1A1, RHOB, S100P, APOH, ETFB, SKIC2, APOA2, AHSG, GDF15, APOB, ITIH2, CEBPA, HMGA2, APOA1, C5, AMBP, AGMAT, SLC5A6, OXA1L, PPP2R3C, NFIL3, HPD, EML4,
COL9A3, SEC23A, ASPSCR1, SCAND1, LYZ, GPC3, SERPIND1, ODAM, ABCC2, CRYZ, SERPINC1, IST1, ZDHHC6, FASTKD5, SLC25A13, CHPT1, RPS6KA3, RELN, MCUR1, ABCB6, DDX5, PROS1, PPM1D, RBP4, STOM,
PEBP1, PYCR1, MAP4K4, APOC3, HACD2, LYRM1, TRPC4AP, HLF, MTTP, SRP54, IL17RB, PCBD1, AKIRIN1, PHKB, SSUH2, HERPUD1, GMDS, YTHDC1, ID2, CPB2, AKT1, CTNNAL1, FKBP3, PROM1, CHMP4B,
PGC, MGST2, ATG9A, IPO4, RAB4A, VIL1, PTCD3, ANKRD10, B4GAT1, SULT1A2, APOE, SCAF8, ASGR2, CD320, A2M, DHRS2, ASGR1, CEBPZ, APOM, ORM1, ANP32B, SREK1, PLK1, RNASE7, ATAD2B,
SESN1, ORM2, CLTC, WDR43, A1CF, EHBP1, SERPINA7, TFB1M, IBTK, MBNL3, RPN2, SEMA3B, NEMF, CHKA, PUM2, DUSP9, SLC35D2, TIMM13, C1GALT1, MEX3C, NCOA6, IGFBP1, PIPOX, TARBP1, ABCG5,
MATN3, KIF5B, CNDP2, RBM39, NCOA4, SIAH2, ADI1, CAPN7, PLEKHB1, HADHB, PRPF39, DCPH1, NR0B2, CSE1L, STK25, CRLF1, FAM8A1, OSBPL9, SLC43A1, MNAT1, NPIPB5, VAT1, CNNM3, COCH, RPS27L,
UBP1, HNRNPF, CASC3, SLC19A2, CSK, ALDH4A1, SMG8, CLK4, SEC31A, NNT, CFI, REV3L, MED23, DAZAP1, SLC47A1, GK, FBF1, DONSON, ASCC3, TAF11, SDR39U1, RSAD1, ACY1, PREB, PIEZO2,
GAA, TBP, KIN, ELOVL2, GOLPH3, CEMIP2, ACIN1, ASDURF, ARGLU1, SPHK1, DLK1, VDAC1, TSPAN14, NPR2, ESF1, ZNF556, WDR12, PSMG1, STAMBP, TSPYL1, TLE1, HADHA, ACSS3, COMMD3-BMI1, ZC3H7A,
INTS13, FABP1, DUS1L, RANBP9, SLC22A3, FGG, FBXO7, PPM1G, IGF2R, RETSAT, ENDOG, RDH14, STAM, RPL36AL, ZBTB11, TTC28, MEMO1, ABCF3, BST2, CTSH, QPRT, SPTBN1, SERINC1, LGR5, MTPAP,
APOC1, WDR6, IARS2, SS18L1, GIPC2, NAP1L4, TERF2IP, IKZF5, PNN, NUBPL, ARL5A, RNASE4, CCT3, YRDC, FGL1, MCM3, NACC2, TOR1AIP1, TRIAP1, TUBG1, ZMPSTE24, IQGAP2, CPNE1, SCML1, QDPR,
TXLNA, CYP27A1, TMX1, MBIP, SLC25A2, TTC31, MARCHF7, TBCB, THUMPD1, ATP6V0E2, SUPT16H, DDB2, MAP4K3, NFKBIA, NEDD8, NCBP3, FOXRED2, LRPPRC, VPS54, GALE, TLCD3A, SH3BP4, KPNA2, NPC1L1, CTSA,
ATP6V1G1, ABCE1, SAA4, PABPN1, TGFBR2, CYP1A1, HNRNPR, MAN1A1, IDE, TPX2, CGREF1, CCT7, NRIP1, HSP90AA1, IGF2, SERPINA3, TIA1, CEP85, TXNDC5, CASP7, SRSF2, ARFGAP1, NFS1, TRIM26, SLC2A8,
LCAT, SEC16A, HDLBP, INPP5A, SEC23IP, FXN, SIRAL2, SERBP1, PFAS, JMJD1C, PIK3R4, FGA, P4HB, SNX5, CTDSP1, DNAJC9, CEP43, SSR1, ATP5F1E, CNPY2, LOC128125822, DCTN5, CHSY1, FLVCR2, ADGRG6,
SHCBP1, SOAT2, DCXR, BLMH, ZMYND11, CDKN1B, C4BPB, ANKRD17, NELFCD, PECR, GGNBP2, MZT2B, SLC17A9, SLC35H1, SOAT1, TUBD1, SLC39A14, ARID4A, AGPAT5, LYSET, TESC, FGB, BECN1, SLC7A6, YTHDF3,
POLA1, PCMT1, POLR3E, ACTG1, TGFBR3, PANK2, KRT10, KMT5B, RHOBTB1, HSPA5, SNX6, HDAC1, KANSL1, STX16, ERLIN1, PRPSAP1, RBM25, ABCB4, UQCC1, MCM10, TNFRSF10B, ECD, ZNF518A, ITIH3, PHF10,
TM4SF5, USP1, PRKCZ, RPS6KB1, F5, PCYT2, AKR7A2, AEN, MRPL19, ATP1B1, ASAH1, RAB5IF, GOLGA6L9, RBM15, HNRNPA2B1, MPHOSPH10, ASXL2, PEG3, LYPLA1, KIF1B, PPP2CA, TRIM24, UBXN8, RMND1, RETREG3,
HNRNPK, NOL7, DDX1, GID8, SCRN1, GPBP1L1, RTRAF, TBX3, DDX3Y, GCSH, LBR, NINL, CPVL, HSPD1, ERP29, EAPP, TBC1D4, YTHDF1, BTBD3, RPRD2, TENT5A, BCLAF1, GATA4, ASXL1, PIK3C2A,
HNRNPDL, EIF3CL, SOCS6, USP8, EIF4E, XPO1, CST3, NUP210, ALDH18A1, DYNC1H1, DPM1, AAR2, GNPAT, LANCL1, TSPYL4, CLPX, EDF1, UGT2B28, ENOPH1, DKK1, KDM3A, CIDEB, CRYL1, PON2, ITPRID2,
AGAP4, HNRNPM, CDR2, ITCH, NIP7, CHD1, BICD2, DNAJC10, CDH2, FBXO2, SUCO, TJP2, SNF8, EMC6, NRBF2, SEC13, SLC27A2, DNAJC5, POGLUT2, CAPZB, SRSF3, DHX29, ARID3A, CHUK, KDM5D,
AFG3L2, HEATR3, GTF2H5, AUH, IGF2BP2, STAT3, EIF1AY, ANKRD40, PCBP4, SH3D19, WAPL, MRPL3, JTB, ENTPD6, MAP3K4, BAZ1A, GCNT1, CCDC6, TM9SF2, ATMIN, SULT2A1, LOC112694756, MTIF2, PRMT5, PTPN12,
JARID2, RBM6, PDZK1, UTP20, CDK4, NHERF1, CNRIP1, WDR33, MRPL12, MTHFD2, MPC1, STRN3, YTHDF2, SPOP, G3BP1, VKORC1, GIGYF2, SRSF9, YIF1A, NAE1, FABP5, CA5A, CCNA2, NIPSNAP1, ABCB1,
MRGBP, SCML2, ARL6IP1, CIRBP, SMC6, TMEM185B, PABPC1, FAM53C, FCHSD2, SLC20A1, TMEM135, BAG2, C3, ASF1A, CLCN5, DHRS4, STAU1, TRIP12, YME1L1, SLC16A6, DAAM1, MYC, NETO2, MAGED1, LASP1,
DAG1, USP7, PSME2, DYNLL1, PAH, ZBTB35, GSAP, PHYH, GRSF1, SERPINF1, VDAC2, CD164, SRPRB, NDUFB1, TIGAR, FAM169A, ZNF189, UCKL1, AKAP8, EIF5B, FRS2, SLC35B1, CDIPT, WWP1, TKFC,
APLP2, THADA, ACSL3, ATP1B3, MTG1, KRR1, ZNF516, COX5A, ATP5PD, ABAT, APPL2, MARF1, RIOK2, BZW1, BMS1, TULP4, LRPAP1, DDX56, NDRG3, PRP4K, SAC3D1, TMEM260, WDR77, PSMB1, THAP11,
PDE3B, KIAA0232, POTEF, CDC6, GOLGA8A, LCMT2, SERINC5, CPPED1, KANK1, SPATA20, SNRPG, FTL, CRY1, SPAST, ECHDC1, P3H1, MUL1, IDI1, TRAM2, FER, ASAP1, BLVRA, DPH2, ZCCHC8, NUP43,
MARCKSL1, PRKAR1A, KIFBP, GUF1, LUC7L3, PAK1IP1, SRMS, RNF220, ADH6, SCFD1, CTPS2, SMIM10L1, TF, CDC123, ZNF672, LIN7A, UQCRC2, PSME1, SPTAN1, SEPTIN2, ECI2, ACBD3, CAPRIN2, TUBB2B, MMP24-AS1-EDEM2,
PPM1H, ORC6, OGFOD1, ZNF443, HNRNPU, ZFYVE16, AGPS, GLT8D1, XPC, HKDC1, AGTPBP1, PJA2, CMC2, ARHGAP12, SEPHS2, PLOD1, VPS26A, GSPT1, SRSF6, YTHDC2, DYNLRB1, SNX24, ATP1A4, TUFM, RMND5A,
NEK9, BNIP2, F7, XPO6, FLNA, DENND5A, UBIAD1, LOC124907837, SAE1, FKBP10, UQCR10, USP6NL, MRPL23, RPS27, SNX17, ZBTB24, SLC39A6, AHCY, HNMT, MSX1, TM9SF1, PDF, EMC8, PM20D1, SUMF2,
CORO1C, MZT2A, DSN1, GEMIN2, HSPA4L, RBM14-RBM4, PABPC3, AXIN1, LRBA, XPOT, CAND1, GCH1, RABGGTB, FNBP4, UTP18, RHBG, HSDL2, GOLGA4, PIP5K1B, PPP6C, RPIA, DDX19A, POGLUT1, MDN1, SEC61B,
WAC, HSPE1, GGH, GCFC2, ZDHHC7, SPTSSA, CAPNS1, RBBP6, TOMM34, TOR1AIP2, ANG, SLIRP, TRIM37, FOXN3, TMEM214, SPAG9, PCYOX1, TIMM23, TSEN34, ACOT2, SLC38A6, PSMB5, NPC1, HAUS4, BABAM2,
PCBP1, HIBCH, UBE2G2, SNRPN, TBC1D8, PIP4K2A, PEX13, VPS35, ADPGK, SEC24A, UBFD1, SFPQ, LRRC20, RBM38, AIMP1, PSMA6, ECHS1, NCOA3, HNRNPD, ROCK2, HDDC2, IL6ST, KHK, SOBP, DBF4,
EPB41L2, APMAP, SRSF10, SIAH1, PLAGL2, LPGAT1, TSLIG3A, MAGED4B, SKIC3, SBNO1, POLR2B, KPNA3, PCK2, CSTF1, SUV39H1, MCM9, S100B, CTR9, HMOX1, GMPPA, SIGMAR1, SECISBP2, NT5DC2, SF3B1, EZH2,
NCK2, DDX42, ELAVL1, NME4, ATP7B, GGA2, ISCU, EIF4A1, CBFB, COPB1, PRNP, RBFA, MMD, LGALSL, CDK6, ATP13A1, HEXIM1, DDX46, RPS13, DNAJC1, CCL20, PPP1CA, COX15, WDR1, VTN,
FOXA2, ABCA5, RNF103, LAMC1, ARFGAP2, USF2, PTBP1, DMAC2L, ZNF587, MORC4, HNRNPA3, PLCG1, POLR3D, PHOSPHO2-KLHL23, SACS, CLPB, PCNA, HNRNPC, TMT1A, BRD3, TUBB4B, CARM1, RBBP4, NME1, CYBA,
SPPL2A, AGFG1, ALG8, UAP1L1, RBM28, RNF114, SERPINA5, COASY, DOLK, GALNT2, SECISBP2L, CCN2, TSR1, TTC38, SNAPC1, ATAD2, GALNT1, RFK, SACM1L, U2SURP, NISCH, MBL2, MAP2K3, CHD1L, MAPK6,
PIGF, PRDX1, PLIN2, TOP2B, NAGPA, FOXK2, BOLA2B, TGOLN2, GTF3C1, CCT6A, SRSF7, KIZ, IRS1, CCDC85C, PMPCA, CH25H, MTO1, AKR1D1, EIF2B4, UPF3A, HNRNPH2, UFL1, RPP38, TRAPPC12, ZDHHC24,
H3-3B, RALY, PARP4, NME2, RPS15A, DEK, PRPF4, ZNF106, ETNK1, SLC30A1, BHMT2, SPTLC1, CCDC59, CENPA, POP5, TOP1, NFE2L2, ARHGAP5, DHRS11, LGR4, NDUFA10, SEH1L, NEDD9, ASAP3, USP24,
DNAJB2, RPL37, SMC5, HSD17B7, UPF2, ARFGEF2, ISCA1, ZWILCH, YWHAB, C4A, DGKD, RPS26, ZMAT3, NEK3, STX17, BLTP3B, ACLY, ATRAID, CENPN, FBXO11, TMA7, CNOT9, JADE1, CSP2, MLLT10,
DDX18, MTUS1, HS2ST1, MTHFD1, MAPRE1, GTF2H2C, TSPAN3, PPIF, NELFB, RDX, PLIN3, NARS2, IL17B, FPGS, TFPI, SLC35F5, GDI2, COL16A1, SLC39A4, RETREG2, ASF1B, GRID1, TIMM10B, RBM5, CCNL2,
KAT2A, NDUFC1, TCF12, SERPINA10, CYTH1, PHGDH, IFRD2, HMG20A, ANAPC5, MRS2, E2F6, TOX3, OTUD3, DNMT3B, CTNNB1, ATG4B, BCAS3, LSM7, PPIG, TUBGCP3, MRPS7, DENR, FAT1, DNAJA2, KLC1
